Organism: Homo sapiens
Source: Harmonizome dataset CMAP Signatures of Differentially Expressed Genes for Small Molecules
Set type: small molecule perturbation
Association: gene-small molecule associations by differential expression of gene following small molecule perturbation
Measurement: gene expression by microarray

Increased expression (99):
TMEM132A, NR6A1, PDCD2, EYA4, CDKN1C, MLXIPL, ZC3H7B, CAVIN3, GSN, KCNQ1, CLCN7, CD59, PRB1, BAZ2A, GLYAT, NDUFAF5, KCTD20, CASZ1, COL6A2, BBS4, SIGLEC8, SIPA1L1, PRKCE, TEX15, MED25,
KIF1A, LMF1, HLA-DRB4, CCNK, CAMSAP2, BORCS6, DLK2, VEGFA, MLLT10, SGPP1, CSNK1G1, MYRF, CCDC71, IDS, OAS2, ZFP37, RAMP1, TBKBP1, ATP12A, MR1, MAPK8IP1, ATG10, PLCL2, TNFRSF13B, RIPOR1,
DDAH2, EXTL3, MIP, PDZK1, NAB2, MST1, SEC61A2, SYNGR3, PTEN, GPR153, IRF4, HIF1AN, SYTL2, SIRPB1, ABCB6, MAP7, ST8SIA3, SLC17A4, KIF25, PRSS23, SPIB, CPNE7, CA5B, NPY2R, SCN11A,
TRAF1, GPLD1, UBE2I, SRPX, MARK2, TFAP4, WTAP, CLIC5, NF2, TNK2, ADGRE1, FARP2, SOCS1, TXK, IQCK, TRAF4, SEMA4G, ATF7IP, ZBTB20, TAP2, PDLIM7, BLTP1, HTR4, CRKL

Decreased expression (99):
- AGBL5 (AGBL carboxypeptidase 5)
- APOBEC3B (apolipoprotein B mRNA editing enzyme catalytic subunit 3B)
- ARG1 (arginase 1)
- ARHGAP10 (Rho GTPase activating protein 10)
- CBX7 (chromobox 7)
- CCDC85C (coiled-coil domain containing 85C)
- CDA (cytidine deaminase)
- CDK3 (cyclin dependent kinase 3)
- CDKL3 (cyclin dependent kinase like 3)
- CGREF1 (cell growth regulator with EF-hand domain 1)
- CHMP6 (charged multivesicular body protein 6)
- CIC (capicua transcriptional repressor)
- CLGN (calmegin)
- CLPB (ClpB family mitochondrial disaggregase)
- CNTLN (centlein)
- CRELD1 (CRELD disulfide isomerase 1)
- CRISPLD2 (cysteine rich secretory protein LCCL domain containing 2)
- CTNNBIP1 (catenin beta interacting protein 1)
- CTSO (cathepsin O)
- DBF4B (DBF4B-CDC7 kinase regulatory subunit)
- DDN (dendrin)
- DDX54 (DEAD-box helicase 54)
- DENND5B (DENN domain containing 5B)
- DGKG (diacylglycerol kinase gamma)
- DYNC2H1 (dynein cytoplasmic 2 heavy chain 1)
- E4F1 (E4F transcription factor 1)
- ERN2 (endoplasmic reticulum to nucleus signaling 2)
- FOSB (FosB proto-oncogene, AP-1 transcription factor subunit)
- FURIN (furin, paired basic amino acid cleaving enzyme)
- GJA1 (gap junction protein alpha 1)
- GMPPB (GDP-mannose pyrophosphorylase B)
- GNL3LP1 (G protein nucleolar 3 like pseudogene 1)
- GRINA (glutamate ionotropic receptor NMDA type subunit associated protein 1)
- GSTA4 (glutathione S-transferase alpha 4)
- GSTT1 (glutathione S-transferase theta 1)
- H2AC14 (H2A clustered histone 14)
- HERC3 (HECT and RLD domain containing E3 ubiquitin protein ligase 3)
- HYAL3 (hyaluronidase 3)
- IFT70A (intraflagellar transport 70A)
- IMPDH1 (inosine monophosphate dehydrogenase 1)
- KHDRBS3 (KH RNA binding domain containing, signal transduction associated 3)
- KIF20A (kinesin family member 20A)
- LINS1 (lines homolog 1)
- LRP5 (LDL receptor related protein 5)
- LTC4S (leukotriene C4 synthase)
- MAP3K1 (mitogen-activated protein kinase kinase kinase 1)
- MAPKBP1 (mitogen-activated protein kinase binding protein 1)
- METTL2B (methyltransferase 2B, tRNA N3-cytidine)
- MRPL52 (mitochondrial ribosomal protein L52)
- MXD3 (MAX dimerization protein 3)
- MYOZ3 (myozenin 3)
- N4BP2L2-IT2 (N4BPL2 intronic transcript 2)
- NADSYN1 (NAD synthetase 1)
- NINJ2 (ninjurin 2)
- NT5DC3 (5'-nucleotidase domain containing 3)
- OXCT2 (3-oxoacid CoA-transferase 2)
- P2RY6 (pyrimidinergic receptor P2Y6)
- PADI1 (peptidyl arginine deiminase 1)
- PCOLCE2 (procollagen C-endopeptidase enhancer 2)
- PEX10 (peroxisomal biogenesis factor 10)
- PEX26 (peroxisomal biogenesis factor 26)
- PHKG2 (phosphorylase kinase catalytic subunit gamma 2)
- PLPPR2 (phospholipid phosphatase related 2)
- PLPPR3 (phospholipid phosphatase related 3)
- PNOC (prepronociceptin)
- PPP1R3C (protein phosphatase 1 regulatory subunit 3C)
- PRICKLE3 (prickle planar cell polarity protein 3)
- QTRT1 (queuine tRNA-ribosyltransferase catalytic subunit 1)
- RAB11FIP5 (RAB11 family interacting protein 5)
- RAB13 (RAB13, member RAS oncogene family)
- RAB17 (RAB17, member RAS oncogene family)
- RHBDF2 (rhomboid 5 homolog 2)
- RNF2 (ring finger protein 2)
- SEMA3G (semaphorin 3G)
- SLC16A4 (solute carrier family 16 member 4)
- SLC25A23 (solute carrier family 25 member 23)
- SULT1B1 (sulfotransferase family 1B member 1)
- SYCP2 (synaptonemal complex protein 2)
- TAB1 (TGF-beta activated kinase 1 (MAP3K7) binding protein 1)
- TAF15 (TATA-box binding protein associated factor 15)
- TCTN1 (tectonic family member 1)
- TEC (tec protein tyrosine kinase)
- TKFC (triokinase and FMN cyclase)
- TMOD3 (tropomodulin 3)
- TRAF2 (TNF receptor associated factor 2)
- UBE2NL (ubiquitin conjugating enzyme E2 N like (gene/pseudogene))
- UBQLN4 (ubiquilin 4)
- UNC119 (unc-119 lipid binding chaperone)
- UNC93B1 (unc-93B1 regulator of TLR signaling)
- WASF3 (WASP family member 3)
- ZBED1 (zinc finger BED-type containing 1)
- ZC3H12A (zinc finger CCCH-type containing 12A)
- ZMYM3 (zinc finger MYM-type containing 3)
- ZNF197 (zinc finger protein 197)
- ZNF212 (zinc finger protein 212)
- ZNF444 (zinc finger protein 444)
- ZNF536 (zinc finger protein 536)
- ZNF623 (zinc finger protein 623)
- ZNF749 (zinc finger protein 749)

Gene list: canavanine-2141
